CPC011 PC3 24H-linezolid-10.0
Homo sapiens, Enrichr library LINCS L1000 Chem Pert

Set type: genes differentially expressed after treatment with a drug or compound
Resource: https://clue.io/

Up-regulated or higher (32):
ADH5, AKT1, ANKRA2, APMAP, ARID4B, ASIC2, ATP2B1, ATP6V0E1, CARTPT, CCHCR1, CDC14B, CDKN2D, CEBPD, CEP85, COPS8, DKC1, ENPP1, FKBP1A, GJB5, GOLGA1, GOSR1, HERC6, HLA-DRA, HTR5A, ILK,
KAZALD1, LTA, PLK1, RAD50, TMEM230, WDR83OS, ZNF768

Down-regulated or lower (19):
- ANAPC5 (anaphase promoting complex subunit 5)
- ZNF10 (zinc finger protein 10)
- HAVCR1 (hepatitis A virus cellular receptor 1)
- TPI1 (triosephosphate isomerase 1)
- DTNA (dystrobrevin alpha)
- HBB (hemoglobin subunit beta)
- C6orf62 (chromosome 6 open reading frame 62)
- ATP6V0C (ATPase H+ transporting V0 subunit c)
- CYP2A7 (cytochrome P450 family 2 subfamily A member 7)
- SULT1E1 (sulfotransferase family 1E member 1)
- NR2E3 (nuclear receptor subfamily 2 group E member 3)
- INHBA (inhibin subunit beta A)
- PSMA7 (proteasome 20S subunit alpha 7)
- DNAJB2 (DnaJ heat shock protein family (Hsp40) member B2)
- NFIB (nuclear factor I B)
- RASA1 (RAS p21 protein activator 1)
- PVR (PVR cell adhesion molecule)
- ATP2A3 (ATPase sarcoplasmic/endoplasmic reticulum Ca2+ transporting 3)
- ARHGAP6 (Rho GTPase activating protein 6)
